# BRD-K65182930_NVP-AUY922_HS578T_24_h_0.04_um

Organism: Homo sapiens
Source: Harmonizome dataset LINCS L1000 CMAP Signatures of Differentially Expressed Genes for Small Molecules
Set type: small molecule perturbation
Association: gene-small molecule associations by differential expression of gene following small molecule perturbation
Measurement: gene expression by L1000 assay

Increased expression (109):
1060P11.3, ABAT, ADI1, AFF1, AKR1B1, ARAP2, ASPM, AURKA, BAG3, BAZ2B, BBX, BID, BLVRA, BNIP3L, BUB1, CASP7, CCL20, CCNB2, CCNG1, CCNG2, CD99, CDK1, CDK19, CEBPD, CENPE,
CES1, CHN1, CITED2, CKS2, COBL, CRABP1, CRYZ, CSGALNACT1, CXCL13, CYFIP2, DDC, DNAJB1, DSG2, EGF, EIF3F, EMP2, FTO, FXR1, GAS1, GNAL, GOLGB1, GOLM1, GPC3, GPR143, HACD2,
HMGB2, HMMR, HOXC6, HSPA1A, HSPA6, HSPA8, HSPD1, HSPE1, HSPH1, IGBP1, JMJD6, KDM3A, KDM5B, LANCL1, LDHB, LEF1, MAGED2, MAOA, NDRG1, NEBL, NID2, NME4, NR4A2, NUSAP1, P4HA2,
PAK4, PCBD1, PDCD2, PIK3C2B, PIK3R3, PIP, PLK1, PON2, PRDX2, PRKD2, PTOV1, PTTG1, QKI, QPRT, RGS5, SELENBP1, SELENOP, SEPTIN6, SLC2A3, SMAD3, SOD1, SPR, STK26, SV2C, TMEM45A,
TOP2A, TRAPPC2, TSPAN13, UBE2C, UCP2, WFS1, XIST, YKT6, YPEL5

Decreased expression (136):
- ACTN1 (actinin alpha 1)
- ALDH1A3 (aldehyde dehydrogenase 1 family member A3)
- AMDHD2 (amidohydrolase domain containing 2)
- AMIGO2 (adhesion molecule with Ig like domain 2)
- AREG (amphiregulin)
- ARL4C (ARF like GTPase 4C)
- ASNS (asparagine synthetase (glutamine-hydrolyzing))
- ATP1B1 (ATPase Na+/K+ transporting subunit beta 1)
- CALML5 (calmodulin like 5)
- CCDC85B (coiled-coil domain containing 85B)
- CCND1 (cyclin D1)
- CCNE2 (cyclin E2)
- CD36 (CD36 molecule (CD36 blood group))
- CD44 (CD44 molecule (IN blood group))
- CD47 (CD47 molecule)
- CHI3L1 (chitinase 3 like 1)
- COMP (cartilage oligomeric matrix protein)
- CST6 (cystatin E/M)
- CYP1B1 (cytochrome P450 family 1 subfamily B member 1)
- CYTH1 (cytohesin 1)
- DCLK1 (doublecortin like kinase 1)
- DDB2 (damage specific DNA binding protein 2)
- DDX3Y (DEAD-box helicase 3 Y-linked)
- DEPP1 (DEPP autophagy regulator 1)
- DUSP6 (dual specificity phosphatase 6)
- E2F2 (E2F transcription factor 2)
- EMP1 (epithelial membrane protein 1)
- EPHA2 (EPH receptor A2)
- EPS8 (EGFR pathway substrate 8, signaling adaptor)
- EREG (epiregulin)
- ETV1 (ETS variant transcription factor 1)
- F3 (coagulation factor III, tissue factor)
- FABP5 (fatty acid binding protein 5)
- FAM216A (family with sequence similarity 216 member A)
- FGFR2 (fibroblast growth factor receptor 2)
- FJX1 (four-jointed box kinase 1)
- FOSL1 (FOS like 1, AP-1 transcription factor subunit)
- FST (follistatin)
- GABRP (gamma-aminobutyric acid type A receptor subunit pi)
- GAP43 (growth associated protein 43)
- GART (phosphoribosylglycinamide formyltransferase, phosphoribosylglycinamide synthetase, phosphoribosylaminoimidazole synthetase)
- GEM (GTP binding protein overexpressed in skeletal muscle)
- GRB7 (growth factor receptor bound protein 7)
- GREM1 (gremlin 1, DAN family BMP antagonist)
- HBEGF (heparin binding EGF like growth factor)
- HDAC9 (histone deacetylase 9)
- HES1 (hes family bHLH transcription factor 1)
- HNRNPAB (heterogeneous nuclear ribonucleoprotein A/B)
- ID1 (inhibitor of DNA binding 1)
- ID4 (inhibitor of DNA binding 4)
- IER3 (immediate early response 3)
- INHBA (inhibin subunit beta A)
- ISG15 (ISG15 ubiquitin like modifier)
- JAG1 (jagged canonical Notch ligand 1)
- KDM5D (lysine demethylase 5D)
- KLF4 (KLF transcription factor 4)
- KLF6 (KLF transcription factor 6)
- KMO (kynurenine 3-monooxygenase)
- KRT23 (keratin 23)
- LMCD1 (LIM and cysteine rich domains 1)
- LMO4 (LIM domain only 4)
- MAFF (MAF bZIP transcription factor F)
- MAN1C1 (mannosidase alpha class 1C member 1)
- MAP7 (microtubule associated protein 7)
- MCL1 (MCL1 apoptosis regulator, BCL2 family member)
- MET (MET proto-oncogene, receptor tyrosine kinase)
- MFHAS1 (multifunctional ROCO family signaling regulator 1)
- MGLL (monoglyceride lipase)
- MICAL2 (microtubule associated monooxygenase, calponin and LIM domain containing 2)
- MMP19 (matrix metallopeptidase 19)
- MMP7 (matrix metallopeptidase 7)
- MRPL57 (mitochondrial ribosomal protein L57)
- MRTO4 (MRT4 homolog, ribosome maturation factor)
- MTCL1 (microtubule crosslinking factor 1)
- MTHFD1 (methylenetetrahydrofolate dehydrogenase, cyclohydrolase and formyltetrahydrofolate synthetase 1)
- MTSS1 (MTSS I-BAR domain containing 1)
- MYC (MYC proto-oncogene, bHLH transcription factor)
- MYO10 (myosin X)
- NREP (neuronal regeneration related protein)
- NRP1 (neuropilin 1)
- NT5E (5'-nucleotidase ecto)
- OSBPL10 (oxysterol binding protein like 10)
- PCK2 (phosphoenolpyruvate carboxykinase 2, mitochondrial)
- PCOLCE2 (procollagen C-endopeptidase enhancer 2)
- PCSK1 (proprotein convertase subtilisin/kexin type 1)
- PDGFRA (platelet derived growth factor receptor alpha)
- PEA15 (proliferation and apoptosis adaptor protein 15)
- PER2 (period circadian regulator 2)
- PHLDA1 (pleckstrin homology like domain family A member 1)
- PHLDA2 (pleckstrin homology like domain family A member 2)
- PLAUR (plasminogen activator, urokinase receptor)
- PNP (purine nucleoside phosphorylase)
- POLD4 (DNA polymerase delta 4, accessory subunit)
- POLE2 (DNA polymerase epsilon 2, accessory subunit)
- POLR1G (RNA polymerase I subunit G)
- PRSS2 (serine protease 2)
- PSMB8 (proteasome 20S subunit beta 8)
- RAD23B (RAD23 nucleotide excision repair protein B)
- RBBP8 (RB binding protein 8, endonuclease)
- REG1A (regenerating family member 1 alpha)
- RFTN1 (raftlin, lipid raft linker 1)
- RIN2 (Ras and Rab interactor 2)
- RRS1 (regulator of ribosome synthesis 1)
- S100A2 (S100 calcium binding protein A2)
- SCG5 (secretogranin V)
- SCGB2A1 (secretoglobin family 2A member 1)
- SDC4 (syndecan 4)
- SEL1L3 (SEL1L family member 3)
- SERPINB2 (serpin family B member 2)
- SERPINB5 (serpin family B member 5)
- SERPINE1 (serpin family E member 1)
- SERPINE2 (serpin family E member 2)
- SHMT2 (serine hydroxymethyltransferase 2)
- SLC20A1 (solute carrier family 20 member 1)
- SNAI2 (snail family transcriptional repressor 2)
- SORL1 (sortilin related receptor 1)
- SOX9 (SRY-box transcription factor 9)
- SPOCK1 (SPARC (osteonectin), cwcv and kazal like domains proteoglycan 1)
- SPRY2 (sprouty RTK signaling antagonist 2)
- SPRY4 (sprouty RTK signaling antagonist 4)
- SRD5A1 (steroid 5 alpha-reductase 1)
- SRPX (sushi repeat containing protein X-linked)
- STAB1 (stabilin 1)
- STK38L (serine/threonine kinase 38 like)
- STX1A (syntaxin 1A)
- TACSTD2 (tumor associated calcium signal transducer 2)
- THBD (thrombomodulin)
- TIPARP (TCDD inducible poly(ADP-ribose) polymerase)
- TLR4 (toll like receptor 4)
- TMEM158 (transmembrane protein 158)
- TNFRSF12A (TNF receptor superfamily member 12A)
- TNFRSF21 (TNF receptor superfamily member 21)
- TSPAN4 (tetraspanin 4)
- UNG (uracil DNA glycosylase)
- UPP1 (uridine phosphorylase 1)
- VTCN1 (V-set domain containing T cell activation inhibitor 1)
